Gene set: AF-00-QK19_1uM
Species: Homo sapiens
Database: Harmonizome dataset NIBR DRUG-seq U2OS MoA Box Gene Expression Profiles
Description: Dose=1uM, 1-methyl-3-[(Z)-(4-oxo-3-prop-2-enyl-1,3-thiazolidin-2-ylidene)amino]thiourea, Apoptosis Inducers targeting RORA (Novartis, 5487510)
Link: https://pubchem.ncbi.nlm.nih.gov/compound/5487510
Set type: drug perturbation
Association: gene-drug perturbation associations by differential expression of gene following drug perturbation
Measurement: gene expression by RNA-seq

Increased expression (953):
CDC20, MT2A, TIMP1, KRT18, TGM2, KRT17, TAGLN, CSRP1, MT1E, ADRM1, PFN1, KRT81, SNRPB, PDLIM4, LGALS3BP, RANGAP1, VGF, PHLDA2, SDC4, ZYX, PLEC, EIF6, SLC52A2, MRPL12, SLC3A2,
CCNI, HMGA1, RPL37A, TOMM40, LINC02762, RPS15, PYCR1, RPS19BP1, FXYD5, BOP1, EIF5AL1, RHOG, UPP1, PHB2, HSD17B10, ITGA3, GALE, LAMTOR1, SMAGP, IPO4, ATP5F1D, IRAK1, EXTL3, RRP9, EIF3G,
HSPA8, CENPB, RUVBL2, PES1, PLAUR, HRNR, TPM2, LY6E, LTBR, LMNA, MAP2K3, IMP4, NUDC, VPS28, IMPDH2, YDJC, NOP16, MLF2, ETV4, ZNF593, CAVIN1, TIMM13, RHOF, IMPDH1, ARPC4-TTLL3,
PEF1, MAPKAPK3, MYL9, DVL1, PIMREG, IFRD2, RNF145, EFHD2, KIFC3, SRMS, C19orf33, NECTIN2, PPIB, NHP2, SH3BGRL3, SEC61A1, TBCB, GNG5, RPP21, CLTB, CLPTM1, PPM1F, SNRNP70, CTTN, PTGES2,
RRP7A, SNRPD2, RSL1D1, CLPP, AVPI1, YIF1A, UBB, PRRX2, MRPS34, EIF4EBP1, MAPK12, HSPBP1, KRTAP2-3, WDR46, BYSL, UBTD1, EXOSC4, MAPKAPK2, DCXR, FUS, CDC34, AURKAIP1, CLUH, IL11, FOSL1,
NOC4L, EHBP1L1, TSSC4, ARFGAP1, C19orf53, RRP1B, NOC2L, BCL2L12, MTLN, PHC2, TROAP, RPL18A, TMEM222, MYDGF, MRPS26, FSCN1, PPP1R14B, C8orf33, CUEDC2, TANK, TAGLN2, ATG101, TSPO, PUS1, SSNA1,
SMTN, SLC35F6, CSNK1E, NPDC1, PLOD3, HGS, CIB1, PSMD3, BAK1, P4HB, LSM7, IDH3B, TAF10, UBE2L3, MAP7D1, SCAMP3, TMEM205, NAA10, RPL37, MRPL30, TACC3, MFSD2B, MRPL4, CCDC85B, DDX56,
MIIP, OAZ1, MT1X, LRRC75A, CALR, TMEM147, NSUN5, RPS28, ACD, FARSA, ALG3, AATF, TRAP1, TRIB3, HMOX2, EPHA2, TRPM2, PITX1, SNU13, AUP1, PLK1, GAS2L1, PXDN, EIF3C, CLMB,
PPAN-P2RY11, ATP6V0B, CD320, HSP90AB1, INTS11, NTMT1, NF2, ATAD3B, SSR3, BCKDK, FAM174C, PRMT1, RPLP2, KCNN4, ARC, OSBP2, AMPD2, EMILIN2, ERCC1, SLC1A5, NNMT, CSNK1D, CCNB1, MED15, MAD2L2,
RHOC, NLE1, E2F4, DHX37, KIF2C, GADD45GIP1, NUP93, INSL4, RAD23A, NOP53, AP2S1, KLF16, PIM3, EDF1, CPSF1, TEAD4, POLR2C, QSOX1, FAAP20, SYTL3, YKT6, SLC25A37, NELFB, RBM38, UBE2M,
PPDPF, SEMA7A, ARHGDIA, HDGF, FASTKD4, COX6B1, RPS11, NT5C, UBE2S, OTUB1, TXNRD2, DGCR6L, NDUFS8, EXOSC5, ATOX1, POLR2E, S100A6, MZT2B, AP1M1, SNAPC2, POLR2J, SH3GL1, AGPAT2, NCLN, CSK,
STUB1, PSMC3, CNN2, GSTP1, SRRT, CAPNS1, RPS27, RNASEK, CAPN15, ATG4B, SLC7A5, KRT34, SLC25A6, SGTA, BCAR1, APEH, BAG6, PQBP1, NOL12, SLC39A13, ARFRP1, WDR74, TKT, DHX30, NDUFB10,
TGFB1I1, SLC12A9, ZNF316, PRR11, DNLZ, CIAO2B, NEDD4L, TMEM115, ALDH16A1, RBM14-RBM4, LSR, KISS1, CSAG3, CD151, SZRD1, AIMP2, RNASEH1, ZC3H12A, TRAF7, NOSIP, PRPF19, B4GALT2, IFITM3, CYB5R3, CTSD,
NIBAN2, CPTP, ACTN4, ARL2, SYDE1, THY1, SLC25A39, PLPP2, ASPSCR1, TIMM44, HM13, TIMM50, DMKN, ILK, JMJD8, POLR3H, TMBIM6, PRAF2, PPP5C, HRAS, RALY, GPR3, JMJD6, RELB, MPG,
FHOD1, PIEZO1, WDR1, MRPL52, RNF126, ELOF1, UBALD2, CST3, TMEM214, CDC42EP1, PLAU, TNNT1, DRG2, METTL26, LIMK2, MAP2K2, DCTPP1, TSPAN4, SNX8, NAT9, STK11, MCRIP1, TMEM109, TEX264, GUK1,
HMCES, SH2D5, MRPS2, TIMM17B, CCDC137, INF2, MAFF, TPRA1, KIF22, FKBP2, MT1H, BOLA2B, PDRG1, CHPF, EMP3, MRPS25, MDFI, RPS6KB2, RPL41, PPP1R35, BCL2L1, PRPF31, PCOLCE, MAF1, ELOB,
SLC25A10, APRT, ZNRD2, ISOC2, SLC19A1, SIGMAR1, COMMD4, RPL29, PAF1, BOK, SLC75A1, C8orf82, PUF60, EIF4G1, IDH3G, RPL39, MEPCE, FLNA, JOSD2, TAF6, POLR2L, RNF40, CTNNBL1, EGFL7, COPE,
CD81, PAFAH1B3, FKBP4, PMPCA, RBM42, EVA1A, HMG20B, CSNK2B, ALKBH2, PA2G4, CHMP6, USB1, BIRC5, ZNF598, MGLL, PLIN3, YIF1B, ITGB5, CLK3, GIPC1, FBXW5, SCO2, ACIN1, DDX49, FIBP,
UQCC3, TRAF4, CD44, PSMB3, RMND5B, CARD19, SELENOM, C11orf68, OGFR, EEF1AKMT4, GPSM1, TRMT61A, PRELID1, CCDC86, DUSP2, RPUSD1, NDUFA3, SCYL1, PTOV1, CTU1, GRWD1, KRT75, CLSTN1, SPATA20, MAP1S,
ZNF787, KIF1C, MCRS1, MRPL13, RAC2, FSTL3, COTL1, RPL14, RRP12, POLR2I, RAB11FIP3, PIH1D1, BUD31, INO80E, DMAP1, DLGAP4, RP9, C11orf24, ATP5ME, PLXNB2, BCAP31, TRIOBP, C5orf46, CORO7-PAM16, XRCC1,
IKBKG, NME1, PEX14, SNRPA, TUFM, UNC13D, PPP2R1A, GET4, ASB6, MYO1E, HIGD2A, FBLIM1, AIFM2, GET3, NUDT1, RANBP1, S100A2, MPST, NDUFV1, CSRNP1, ARF1, RPS2, SSBP4, GGA1, CHLSN,
CDK16, ASL, RPL8, TM4SF1, SCAND1, GPATCH4, XPO6, SELENOW, GDF15, F12, CLIC1, SF3B4, ENTPD6, GRINA, TIMP2, PSMC5, SELENON, RPL35, CD59, TBL3, ZMAT5, GRK6, COL4A2, E4F1, ESRRA,
HAP1, COX5B, FAM234A, DOHH, STIP1, DNMBP, ERCC2, GPS1, PELP1, CTDP1, TMEM141, TSC22D4, PDLIM2, BCL3, ALPL, INTS1, POLR3D, SMOX, DGAT1, EPN1, LRWD1, CCL3, SPNS1, LMNB2, SPHK1,
SAFB, HPCAL1, PLEKHJ1, UCK2, SUN2, ZMYND19, FOSB, KIF18B, KCNH8, RPS29, G0S2, VEGFB, MDH2, PSRC1, THBS1, RECQL4, PAM16, CCT7, SSR4, DRAP1, GNPDA1, ACOD1, ZFP41, POLD2, RAP1GAP2,
EDC4, PSMD13, RPL38, NUPR1, CALM3, TRIM28, PSMD1, VDAC2, RPL36, RABAC1, CARM1, RBM6, HSPA4, PPP1R15A, TMSB10, CCT3, MTHFD1, AHSA1, ZNF581, FLNB, RPL28, IL24, DUSP7, NR4A3, SPRR2D,
CXXC1, NPLOC4, RER1, DUS3L, EHD1, PSMF1, NUBP2, LSM10, PTRH1, TRMU, ANKS3, LRRC59, SLC25A19, EGLN2, SHISA5, URM1, RASGRF1, KCNG1, DNAJC11, ANKRD13B, MROH6, RANBP3, ROBO4, PPIE, NDUFA13,
VASP, ATP6V1F, RPS21, NOP2, SLC39A3, NRBP1, STX10, DPH2, FAAP100, VPS4A, IL18, STX4, SMYD5, SLC35A4, TNFRSF12A, TRIM47, TSEN54, ACOT7, PABPN1, CCND3, KLHDC3, SERTAD1, PTPRF, SLC6A13, KCNAB2,
TMUB2, RPS5, PLOD1, KCTD15, PLEKHN1, PAXX, PSMD2, BRD2, GNB2, PI4KB, TPD52L2, RPUSD3, MOGAT1, NDUFA7, GJB3, UBTF, THOC6, AAK1, RITA1, MBOAT7, SLC27A4, GAPDH, ITPA, CDC42EP2, SPINDOC,
TWF2, CHMP7, PPP6R1, GPN2, PPP1R16A, SCRT1, DUS1L, HYAL2, SEPTIN9, TUBA3C, APOE, EMD, FAU, CATSPER1, NR2F6, DDX39B, RAB1B, ATAD3A, BRMS1L, MFSD12, MCRIP2, MEIS3, CCDC124, COL6A1, REX1BD,
AGRN, ZNF444, BCAT2, PDK2, ERGIC1, TMEM171, MON1A, DVL3, R3HCC1, NSMF, TMEM201, TOP3B, UBXN6, POTEF, ZNF296, GRN, C11orf86, MRPL55, S100A9, HSF1, PTGES3L-AARSD1, AGTRAP, MED16, PPT2, BUD23,
POP7, CISD3, ADAMTSL5, IP6K1, TMEM9, SLX1B, PPP1CA, SPATA2, CAMTA2, PGP, PRR5, MRPL37, RAPGEF1, TOM1, PRCC, ARMC6, PYGB, CEBPB, ZNFX1, PTCD1, EIF2B3, GNAI2, MSRB1, TOX4, ZC3H3,
COLGALT1, DNM2, PRKCSH, TIMCC, CAMK2N2, SMPD4, CUEDC1, MICAL3, EXOC7, WDR77, RPS6KA4, GPAA1, FAM110A, PRDX2, LONP1, TBC1D9B, SLC66A2, TOR4A, MVB12A, UTP18, GAA, USP36, PER1, PYCR3, PICK1,
CHMP1A, SF3A2, SLCO4A1, WDR13, DUSP9, FLNC, FES, LAMB3, THAP4, TMEM132A, PPY, SLC16A6, NR2C2AP, TNIP1, MEAK7, HIRIP3, IGFBP6, ALDH1B1, UBL7, JMJD4, MRTO4, PTDSS2, UBE2J2, NDUFAF3, NXF1,
RNF26, GEMIN7, DAPK3, HSPG2, SACK1G, BCL2L2-PABPN1, CD40, NR4A1, CORO1B, PFDN6, GTF3C5, RFNG, VPS9D1, TRABD, ELOVL1, ADGRB1, POLRMT, WDR43, IL1A, PUSL1, LAS1L, CDK2AP2, SHARPIN, NOL6, DHRS7B,
TADA3, ADAMTS17, DDRGK1, EMC3, LZTR1, ANKRD13D, CCL4L2, SLC38A12, TAC4, AXL, IRF3, GDPD5, PLK3, MYEOV, GPRIN1, SYNGR2, NT5C3B, NFKBIE, SAMM50, MOB2, PPP1R13L, TAPBP, KRT6A, RASL10B, NUCB1,
DPEP3, ETNK2, CDH4, TGFB1, MYBL2, NBPF26, UBA52, DDX41, UTP4, CCAR2, ELOA, ANKRD52, COMT, ARHGAP22, CNPY3, EXOC3, NAPSA, RCC1L, PPIF, POLR1D, BRAT1, PCSK1N, SLC9A1, WDR18, PRMT2,
KATNB1, GDI1, TMEM150A, TLE3, ARPC5L, TRIM27, MAP3K12, PNKP, NOP56, GNB1L, AAR2, CBX6, VSTM1, PPP4C, WWC1, ZNF582, SAP30BP, TOP1MT, FUOM, PVR, NAB2, TEX261, QTRT1, DDA1, TRIM35,
ATXN7L3, ERI3, RPLP1, TIPE1, CXCL8, CHCHD5, BIN1, PSMD8, MEGF11, MED22, FDX2, IL27RA, UBL4A, SPATC1L, REEP2, GNL1, GRAMD1B, ZDHHC18, LMF2, COL26A1, OVCA2, RELL2, FCHSD1, REEP4, SEM1,
CLCN7, MECOM, IGFBP4

Decreased expression (1045):
HSPA1A EEF1A1 PCLAF DHRS2 TPM1 TMSB4X RRM2 TPT1 CPA4 CLPTM1L MAGED1 TOP2A CALM2 STMN1 RPL5 PDLIM1 BEX3 MTHFD2 EDN2 PCLO BNIP3L CXCL14 CDC42EP3 VMP1 KTN1
CDC6 ERG28 MAP1B SMYD2 GXYLT2 RNF11 TMEM106B EID1 RPS3A VSIG10 GABARAP RPS4X DUT CDK1 TRIR APOBEC3B MSMO1 YY1 MCM6 IER5 FEN1 LMCD1 SLC38A2 CIAO2A MAB21L4
RHOBTB3 GINS2 MELK RPS8 HEBP1 LOXL4 TPGS2 COMMD3 SMIM29 BMP4 MAGEF1 WNT11 CYB5A PGK1 TUT4 TYMS MCM3 PTMA JPT1 PLCXD1 KMT2E LIMS1 RPL7 PDIA6 PPM1D
PRDX3 RPL11 FBXO5 PFN2 ARL6IP1 MORF4L1 HNRNPR MGME1 SALL2 EIF4G2 NFKBIA NIPSNAP2 CNN3 FSTL1 SRP14 KHDRBS1 TMSB15B P4HA2 NREP MPHOSPH9 ZNF644 IRF2BP2 DDX17 APPBP2 TMEM123
CIRBP RAB31 NDN CCDC90B TMED10 ARFGAP3 RPS20 RPS6 NHSL2 CAV1 MRPS6 RPL6 CCDC152 DEPP1 SNX2 UGP2 SKA2 BAG2 TMEM45A GNAS JUND PARD6G DTD1 ACKR3 EDIL3
RPL9 SOX4 USP1 LANCL1 RPS12 SSBP2 MRFAP1 MUSK RPS27A CFL2 GLS2 ARL3 TIAM2 SCD RAB32 PITPNB ALDH9A1 ARPC5 ADNP HNRNPH2 PPP1CC RNF103-CHMP3 ANXA10 NAP1L1 BRK1
AKR7A2 NPC2 TMEM14A OSBPL9 COX7A2L PLK2 CKS1B TMEM37 BLOC1S6 MCM8 PALLD HINT1 LRRN1 CDK2AP1 SPG21 HNRNPD CBX5 TUBA1C PLAC8 TMPO LRRC37B HNRNPDL HERC1 CMPK1 PPIC
IDH1 SCHIP1 TAF9 ITGAE SCX CHAF1B YWHAQ SRSF2 DHX40 RAD23B SUMO2 DSN1 GOPC GLYAT ST13 BMP5 RHOBTB1 MED13 MPLKIP PHLDB2 DHX9 SUN3 DCBLD1 EIF3L ATP5PF
MYH10 TAF11 COMMD3-BMI1 FAM111A KANK2 PCGF5 SLC35E2B RBBP6 CHCHD2 MATR3 CSDE1 STARD4 SLBP WNT6 CCNG1 IMPA2 SEPTIN11 TMEM230 OGFRL1 ABLIM1 CYTH3 HBP1 MCM7 RPL10A EIF4A2
SHOC1 RPS13 HSBP1 AKIP1 HADH CMAS PRAME ENAH ATRX POGZ LAPTM4B UBE2E3 EPDR1 GADD45B HACD3 NACA ELAVL1 BRD7 MED4 CMTM8 IL31RA PGM1 AKR1B1 NBEAL1 PABPC1L
SARAF SVIP PIANP RPS16 RAB6B ZBTB5 LACTB RPS7 PEX2 SIVA1 CBX3 ZNF789 SRSF3 FUNDC2 KIAA0232 DONSON WTAP NCKAP1 TVP23C-CDRT4 C1orf198 RBM5 HIBADH HNRNPF DDX5 ATP5PO
PET117 HMGB2 BORCS7 TUBA1A RPL34 LARP6 NADK2 BBX CCDC50 HDAC5 ESCO2 TARDBP TSC22D1 BAZ2B BEST1 INSIG2 CALM1 GTPBP3 POLD3 RNF115 COX14 PHTF1 SNX7 PGRMC1 UBE2C
NPM1 GLO1 PNRC2 PHLDA1 RCCD1 TRA2B B2M ACYP1 PXMP2 KCTD9 CDC45 ALOX5 MN1 CCNL2 ZNF395 KPNA2 TSEN34 CAB39 RIMS3 ERBIN ZFAND6 MAGEA4 PARP2 ADD3 UBE2E1
STRN DIS3L SIN3A HPS4 PHF12 STX7 C1GALT1 SOD1 GABARAPL2 NXT1 AZIN1 XPO1 C4orf46 CDK4 PTPMT1 WASHC3 VLDLR COMMD6 BLOC1S5 RPL12 HMGN3 ERH CANX CREB1 ASH2L
USP34 TTC3 PAPSS2 KREMEN2 RPS23 TRRAP GKN1 CETN2 NTAN1 KIF11 YPEL3 CAP1 UNG STK39 RPL27A RPRD1B CDK6 DNAJC15 RASSF4 RXYLT1 AP5M1 RHOA VIM FHL2 CUL4B
PSMD10 TUBD1 UBE2J1 TCEAL8 HNRNPA2B1 CDC42 CNIH1 NUP155 ARLN PSMA1 NEURL1B PCNA CHMP1B AKT3 TRIM5 CLTC VTI1B PAPSS1 PAPOLA KRT10 MPC1 CFH MAGEA1 NMT2 SAV1
MPP7 MYCBP2 C14orf132 SLC25A17 GTF3A SMARCA2 DCPH1 CTNNA1 SNRNP27 MAGEH1 NFIB SKP1 SIRT3 NNT STARD5 PNMA1 RPL23 SERF1A INTS2 ARID1A ATF7 ANP32E CREB3L4 SCPEP1 RAVER2
POLA2 MRPL48 VGLL4 FAM114A1 TMEM106C BNIP3 RPL3 ATPAF1 NUDT19 DTX3L SNRPG SEPTIN2 RAB1A AMIGO2 CASP7 HIF1A GPX8 PLCE1 EXOC5 ZXDB RAB27A ARL2BP PPCS PDCD2 CROT
PKIB UGDH VPS29 POLK WASHC5 DBI SNAP29 RECK LOC102724023 ACTR3 SBDS RPS6KB1 PURB ZNF608 HYLS1 RNF34 NCK2 SMAD6 CYCS VAMP7 C17orf58 TPST2 TBC1D5 ZNF627 CSE1L
RMI2 CKLF-CMTM1 LDHB NDUFS1 GINS4 MAGED4B PIGW TMEM14B SLC25A24 OAT ANP32B HMGCS1 NDUFB2 CDC27 TMEM98 DAB2 GSTM4 MFAP1 TPR SND1 COX5A ACAA2 ANXA5 BNIP2 MFAP3L
PPA1 TWF1 MCAM FECH SLC6A16 PBXIP1 PYURF CENPS-CORT ZMIZ1 TCF7L2 HNRNPC SH3BP5 ACO1 SLC25A51 TMEM41B AMZ2 ARL4C ZCRB1 EAPP DCLRE1B SGO1 NIN DDB2 VRK2 NUDT15
HAPLN1 PITX2 TMED2 STARD7 TXN2 MAPK1IP1L SLTM SEPTIN3 HOXD11 BTG3 COMMD8 ZNF549 ATP6V1C1 TSHZ3 CKAP5 SELENOF SUGP2 KIF13A SMCO4 SEMA4F ARL6IP5 USP21 HMGB1 ORC6 HNRNPK
TMEM107 LSM5 SMIM10L1 BPTF ARHGEF40 EPB41L3 DNAJC19 CNBP NRAS YWHAH TAF7 ARL4D NTM F2R ZCCHC24 TOR3A JPT2 MTA3 VPS35 SYCP2 GLIS2 UXT DPYSL2 MANEAL CENPI
DYNC1LI2 PINK1 TSPAN7 ELP2 SLC25A5 ZBED5 ARPIN-AP3S2 SELENOT UBQLN2 KANSL2 KPNA4 TOP2B RCAN2 ZIM3 OSBPL10 NEK7 MAGEA12 PSAT1 EIF3F C8orf88 GEMIN5 HOXC10 PRKAR2B SH3BGRL HNRNPLL
SRP54 CDKN2D ENOPH1 TGFB2 XPC TGFBI METTL4 SEC11A C12orf75 SDHC SLC30A3 TRIM7 RAB2B NDUFS2 OCIAD1 SEC61A2 CTDSPL2 PTGES3 RAB11FIP4 SDR39U1 ALDH3A2 ARHGAP5 LAMTOR5 UBXN2B RAP1A
CLCC1 DOCK7 ZWINT ERO1A PDS5B ERGIC2 MTPN ANXA7 UBE2I ST6GALNAC5 PABPC1 GNE RABIF METTL23 ATP6V1D PNMA2 RELL1 MED31 POFUT4 RUSC1 ATG5 TYW3 RAD17 FBXO34 RLIM
UBE2V2 MIB1 FBXL3 ASAP1 ACSL3 ATP5IF1 ZBTB34 SMC5 DIDO1 NXN EMB CAPZA1 COX6C TBC1D14 ZNRF2 ZNF766 TEFM IFT22 CCDC32 CHMP2B SEC22C RNF130 ZNF250 NUP42 COA5
TMEM60 NUDT10 METTL21A HMGN2 ISCA1 MEIS1 ATAD2 CMC4 DSCC1 CTR9 KDM5A MAGEA3 SGCB FTH1 GSN CDKN1B ZNF605 NR2C2 EIF4EBP2 DNAJB1 CPOX C2orf69 TSPAN3 CRKL MYO1B
SHCBP1 GYG1 RHEB TEX30 PPP4R3B RTRAF EXOG WEE1 DCUN1D4 PEBP1 VTA1 SMYD3 ATP11B BMPR2 RBM3 CFAP97 PFDN1 C11orf58 NUAK1 ZWILCH CASP6 UBE4B MPPE1 CTSV RAB3B
NCOA3 CD9 SMARCA1 DNMT1 RAP2B NSA2 NCBP1 FKBP1A TOMM7 POMZP3 EXT2 ANAPC13 CITED2 ARMCX3 RHNO1 SNX5 GMNN GPC6 MSL3 YBX3 FBXO7 HNRNPM DTL SDHA MAN1A1
SUB1 DNAJC13 SMAD5 UNK RPS27L AGPS MLLT10 USP32 RBMS3 CRYAB TPD52 RGS7 CARHSP1 TADA1 PDP2 DSTN FAM177A1 SESN3 SBF2 CDCA7L PSMG2 CAMK1D DBT TSPAN6 FOXF2
DNAJC25-GNG10 RBFOX2 INO80 MAPK1 NUDCD2 FUCA2 MOXD1 RAN SESTD1 ZNF695 HERPUD2 CSTF1 RRAGA KLHL2 PLPP1 ANP32A TP53INP1 DENND5A VEZF1 DAND5 ANAPC15 TRIM4 SRR TSPYL1 SPTY2D1
CNOT1 ASPH NMRK1 PEX13 SATB1 SERPINB6 MCUR1 MANSC1 MIMS2 AFDN CAMK4 C18orf32 TMPRSS5 PRKRA TNS3 UBA2 RABEP1 PDE7A SF3B6 FDFT1 ELOVL6 ZCCHC4 TFG KCNK1 CTBP2
BRAF JTB AKIRIN1 ZNF410 EIF3M MTMR10 ATP6V1G1 BEX4 PATL1 RHOB C1QTNF2 SRSF9 EXO5 RAB4B CEP78 SDC2 COL16A1 PDCD6IP MPC2 MKKS STX2 YWHAZ STAU2 NPTXR ATP5PB
UQCRHL RTN4IP1 ZNF738 PER3 UBE2D3 CDKN1C PRR5L STIL MDN1 UQCRB FAM171A1 PKP4 C1orf74 UBXN4 PARP1 IDI1 RFC5 CEP97 C21orf91 GID8 ADH5 STRBP GINS1 ABHD4 TMEM200C
MBD5 SLC1A3 CEP192 PPIA HSPE1 FAABTP ACOX1 SH3D19 DPY30 ARMCX2 UBL3 SERPINE1 NSD3 PLCD1 ZFR UBE2T SSRP1 CFDP1 CHCHD3 MTPAP TSNAX NIPA1 TIFA TIA1 PSPH
TGFBR1 ARFGEF2 LSM6 HAUS4 AP1S2 LSM14A CDKN2C GLRX5 RNF187 ARHGAP11A PHTF2 TRIM33 ERV3-1 SMCHD1 PRDM2 CNEP1R1 PDXK CCNG2 KLHDC2 MRPS10 MRPS14 SERINC1 IFNGR1 KLHL13 NUP160
ZNF260 MTMR12 HMGXB4 BCLAF1 RBM23 EPB41L2 MBOAT2 MAP3K1 QSER1 NUDT11 TRIT1 ACTR10 SPECC1 ZNF487 CDIPT ABHD17C ZNF503 FIGN POLE4 BCL11B LPIN1 ZCCHC9 DNAJC21 HNRNPA1 HDHD2
ARL8B CHCHD1 SNX6 RPL17-C18orf32 USP48 GXYLT1 HDAC2 PGRMC2 FAM110D HINT3 GGCT SGCE AMPH PEAK1 SPIDR TCF12 PTPRM RAI1 PWWP2A APPL2 SDHD MRS2 NIPBL TAF13 JMJD7-PLA2G4B
EID2B ACCS C19orf81 GOLT1B SNAP23 UCP2 CD2AP PIGC ZNF354C IAH1 HCN3 POLR3GL PTBP3 EID2 DOK5 AGK QDPR DNAJC1 ATP1B1 CMSS1 HDGFL3 SVBP SF3B1 SLC35A1 PLAGL1
OSTC MXI1 NPTN WASF3 EML4 AP3M1 ZNF558 POU2F1 TENM2 FYTTD1 ARHGEF35 SDHAF3 TOR1AIP1 RNF141 BCOR NISCH HRCT1 NEK10 FXYD6-FXYD2 TOMM70 ENOSF1 COPS4 RAB18 XRCC5 PKP2
RAB23 RNF213 SPARC OLA1 CCDC34 DIXDC1 LRRC57 SUV39H2 RBSN GALNT15 PECR TMPRSS4 SLAIN2 ACOT1 GHITM PTCH1 EIF2S2 TXNRD1 CD55 TMEM254
